# CPD003 PC3 6H-bucladesine sodium salt-10.0

Organism: Homo sapiens
Source: Enrichr library LINCS L1000 Chem Pert
Set type: genes differentially expressed after treatment with a drug or compound
Resource: https://clue.io/

Up-regulated or higher (45):
COL19A1, EMC7, ASAP3, TJP1, EHMT1, PHKB, H2BC21, AP1M2, H4C4, AFF1, ARHGAP35, DICER1, CLPP, ATP6V0E1, AHCYL2, SERPINE1, CASP1, WDR26, ALOX5AP, PIN1, DLEC1, CAV1, ANXA11, TFAP2A, NPR2,
AKR1C1, ATP6V1D, ATPAF2, ATXN7L1, HDC, PAK4, BUB1, HLA-DRB6, UTP25, ADAM17, C2, CD55, CD7, DCAF6, RETREG2, CDH2, AGRN, C10orf95, BAHD1, CCL5

Down-regulated or lower (41):
- ACLY (ATP citrate lyase)
- ANK1 (ankyrin 1)
- ASPN (asporin)
- ATP2B1 (ATPase plasma membrane Ca2+ transporting 1)
- ATP6V0A4 (ATPase H+ transporting V0 subunit a4)
- CALU (calumenin)
- CLCNKB (chloride voltage-gated channel Kb)
- COPS7B (COP9 signalosome subunit 7B)
- CPA2 (carboxypeptidase A2)
- DICER1 (dicer 1, ribonuclease III)
- DUSP6 (dual specificity phosphatase 6)
- ECPAS (Ecm29 proteasome adaptor and scaffold)
- FERMT2 (FERM domain containing kindlin 2)
- HUNK (hormonally up-regulated Neu-associated kinase)
- HUS1 (HUS1 checkpoint clamp component)
- IFNA14 (interferon alpha 14)
- JADE2 (jade family PHD finger 2)
- KATNA1 (katanin catalytic subunit A1)
- KCNA10 (potassium voltage-gated channel subfamily A member 10)
- KCNA2 (potassium voltage-gated channel subfamily A member 2)
- KCTD12 (potassium channel tetramerization domain containing 12)
- NOX4 (NADPH oxidase 4)
- NPM1 (nucleophosmin 1)
- NRG1 (neuregulin 1)
- NRIP1 (nuclear receptor interacting protein 1)
- OR10J1 (olfactory receptor family 10 subfamily J member 1)
- PCBD1 (pterin-4 alpha-carbinolamine dehydratase 1)
- PRAMEF11 (PRAME family member 11)
- PRAMEF12 (PRAME family member 12)
- PRKCI (protein kinase C iota)
- PTGES (prostaglandin E synthase)
- RAP1GDS1 (Rap1 GTPase-GDP dissociation stimulator 1)
- RAP2A (RAP2A, member of RAS oncogene family)
- RASGRP2 (RAS guanyl releasing protein 2)
- SCYL3 (SCY1 like pseudokinase 3)
- SHTN1 (shootin 1)
- SYNRG (synergin gamma)
- TLK1 (tousled like kinase 1)
- TM4SF1 (transmembrane 4 L six family member 1)
- TNFRSF25 (TNF receptor superfamily member 25)
- UTP14A (UTP14A small subunit processome component)
